Organism: Homo sapiens
Source: Enrichr library LINCS L1000 Chem Pert
Set type: genes differentially expressed after treatment with a drug or compound
Resource: https://clue.io/

Up-regulated or higher (27):
- ACTL7A (actin like 7A)
- AKT3 (AKT serine/threonine kinase 3)
- ANK2 (ankyrin 2)
- AP3S2 (adaptor related protein complex 3 subunit sigma 2)
- ARID1A (AT-rich interaction domain 1A)
- ARID5B (AT-rich interaction domain 5B)
- ASMT (acetylserotonin O-methyltransferase)
- BATF (basic leucine zipper ATF-like transcription factor)
- C10orf95 (chromosome 10 open reading frame 95)
- CA14 (carbonic anhydrase 14)
- CACYBP (calcyclin binding protein)
- CARMIL1 (capping protein regulator and myosin 1 linker 1)
- CD44 (CD44 molecule (IN blood group))
- CYFIP2 (cytoplasmic FMR1 interacting protein 2)
- DENR (density regulated re-initiation and release factor)
- DICER1 (dicer 1, ribonuclease III)
- DNMT3L (DNA methyltransferase 3 like)
- DSG2 (desmoglein 2)
- EDA (ectodysplasin A)
- GYS1 (glycogen synthase 1)
- HADHB (hydroxyacyl-CoA dehydrogenase trifunctional multienzyme complex subunit beta)
- HSD17B11 (hydroxysteroid 17-beta dehydrogenase 11)
- MELK (maternal embryonic leucine zipper kinase)
- MNAT1 (MNAT1 component of CDK activating kinase)
- NAXD (NAD(P)HX dehydratase)
- NOTCH1 (notch receptor 1)
- ODAD2 (outer dynein arm docking complex subunit 2)

Down-regulated or lower (9):
ANKRD12, CD81, CEP135, CLN3, EP300, IL16, KLF3-AS1, LHCGR, NR2E3

Gene set: CPC019 HT29 6H-BRD-K58288048-10.0
